Organism: Homo sapiens
Source: CM4AI KOLF21J CRISPRi Gene Perturbation Atlas, Harmonizome

Up-regulated genes (211):
FRAT1, DHRS7, SH2D2A, ATOH7, MYL10, ZNF705D, KCTD4, LYL1, EXOC3L1, SLC39A5, CLDN14, PAGE2B, ART1, PLCH2, EDDM3A, OR2AG1, C2CD4A, PRSS57, MAG, DBX2, GLOD5, MYOM2, IQCF3, GASK1B, GBP6,
TMEM67, KCNV1, UBA7, IDO2, NDST4, CYP2A6, MS4A12, TTC16, PSAPL1, C20orf203, GSC2, SUSD2, CD99, SHCBP1L, CST7, RHOJ, HNRNPA3, LOC124903317, PPM1N, CBLN3, ADAD2, APOC4, GIGYF1, LAMB3, OR4M2,
IFI44L, RGS22, STX11, CDH8, MUC5B, AQP9, DYNLT4, GATA5, RAB25, HGD, TMEM217, SRD5A2, TDRD9, EIF2S1, TBP, CDH5, PROZ, ABCC11, PRR35, FAM237B, KCNT1, S100A1, GPR15LG, S100B, KDELR1,
OXER1, SMPX, GH2, DYNAP, PDZRN4, VSX2, DAND5, NMUR2, SLC11A1, MIOX, LORICRIN, ORM1, GC, PRR18, HPX, PRDX4, SLC19A2, SIDT1, ARHGAP20, RRAD, SIM1, H3-5, BDH2, ARFGEF2, ZBED6,
S100A11, GPR62, MYL3, LAGE3, HBB, PSG6, UBTD1, SRR, VAX2, CXCR6, BTF3, MS4A14, GNAT3, NHSL1, CCDC33, TAFA3, TRPM2, LAMB4, MS4A15, XPA, NEU4, MAGEL2, KRT12, TM4SF1, LY6G5C,
SLC15A5, MUCL3, LRRC15, PRDM6, TNMD, RUNX3, FOXD4L1, ADGRG1, FRG2C, FITM1, OOSP1, ARID4B, DKK1, FCAR, HCRTR1, EEF2, H2BW2, MAEL, TMEM132D, PPDPF, SLC39A12, DEFB119, GBP4, MAGEA3, CDKL2,
AZGP1, OR2AJ1, SST, CHRNB3, KLRF1, RCN2, OR11A1, DIPK2B, CENPQ, TBPL2, SLC2A5, PCDHB11, NOG, SLFN12L, AKR7A3, SNX24, PRSS41, PTCRA, CD8B, IL4, CCDC154, C1orf146, PAICS, GHSR, PNLIPRP1,
TMEM89, RLIG1, PIGX, IL31RA, IL4R, PENK, ALDH8A1, MORC1, RBP4, C10orf67, AKAIN1, PNLIPRP2, IRX4, SNRNP70, LRRC25, EDN3, HRH4, PHOSPHO1, PRDX2, ABCA9, GPR150, MAST2, CD300A, FABP2, B3GNT8,
C6, POLR2E, DMRTA1, NPBWR1, UBE2U, ADAM29, PTPRH, SPACA5, PRSS38, RTN1, DLK2

Silenced gene: TMEM223
